Organism: Homo sapiens
Source: Enrichr library LINCS L1000 Chem Pert
Set type: genes differentially expressed after treatment with a drug or compound
Resource: https://clue.io/

Up-regulated or higher (151):
AAGAB, AASS, ADCYAP1, ADH5, AGK, AGO2, AK2, ANP32A, AQP1, ARID5B, ARIH1, ARL8B, ARMC1, ASMTL, ASPH, ASRGL1, ATF4, ATP11A, ATP1A1, ATP2A3, ATP2C1, ATP6V0E1, ATXN10, BMP3, BTF3P11,
C11orf71, C1orf35, C1orf54, C2CD5, C5, CA4, CACNG4, CACNG5, CALM1, CALU, CAPN10, CAPRIN1, CARD8, CARMIL1, CAV2, CBLL1, CCDC59, CCND2, CCR9, CCT8, CD244, CDH3, CDK10, CEP72, CEP76,
CFH, CHD8, CHMP1B, CHRNB1, CLCNKB, CNPPD1, COL1A1, COPS8, COPZ2, COQ8A, CPS1, CWC25, CYP51A1, CYTH1, DCAF10, DPM2, DYRK2, ECEL1, EGF, EIF1AX, EMC7, EML4, ENTPD4, EPB41L3, EPOR,
EPS8, EZH2, FAIM, FBXL12, FFAR2, FGF14, FOXF1, FOXI1, GABRA6, GPR22, GTF2H2B, HBB, HDAC6, HEMK1, HIGD1B, HIGD2A, HLF, HMGA2, HNF4G, HOMER2, HSD17B11, HSPG2, IKBKB, IL12A, IRS4,
ITGB3, JPT2, KAT6A, KDM4A, KIF2C, KLK13, KRT5, LAP3, MAX, MNAT1, MVB12B, NCAPD2, NEU2, NOP14-AS1, NOS3, NOX1, NPAS1, NPAS2, NPBWR2, NPHP4, NPRL2, NPRL3, NR2F6, PHKB, PKP3,
PMP22, PNLIPRP2, PRCP, PRKAG2, PTK2B, RADX, REEP5, SH3BP5, SLC14A2, SLC25A13, SLC5A6, SMNDC1, SND1-IT1, SPAG7, SYK, TAF1A, TAF4, TAF6, TBC1D1, TBC1D9B, TNK2, TRIM13, TRPM3, ZNF839, ZNF84,
ZNRF4

Down-regulated or lower (46):
PLPBP, CREM, PIK3R4, RETREG2, CPM, CCN2, CD68, EGFL6, BNIP3L, TSR3, CTSE, CALU, GTF2E2, LBP, COPB2, GAPDH, ACOT7, CASP10, DNAL4, CHRNA2, VCP, MAP3K12, BGN, CAMK2A, ABCC8,
ARHGAP1, CLEC1B, RABEPK, ALDOA, PPP1R17, CDC14B, CELA2B, HADHA, CTNNA1, ADAMTS7, ACAA1, TARBP1, DNAH3, MYO1F, DENND1B, SESN1, ENPP1, DMPK, JMJD7, DTNA, ESRRA

Gene list: CPC006 A549 6H-ursolic acid-70.07
